# Updating Reconsolidation Attenuate Memories GSE53794 1

Organism: Mus musculus
Source: Enrichr library RNAseq Automatic GEO Signatures Mouse
Set type: genes differentially expressed between conditions of a GEO RNA-seq study

Up-regulated or higher (250):
1810049J17Rik, 2810039B14Rik, 9930111J21Rik2, Abca7, Abcb6, Abcc5, Abhd14a, Abhd3, AC149090.1, AC152063.15, Acbd5, Acrbp, Adam15, Adcy7, Aifm3, Akap13, Akap8l, Amotl2, Ano6, Arglu1, Arhgef1, Arhgef28, Armcx3, Arsi, Atp11b,
Atp13a4, AU041133, BC022960, Bmp1, Cabcoco1, Cacna1g, Cbx7, Ccdc138, Ccdc141, Ccdc157, Ccdc39, Ccdc93, Ccnl2, Cd84, Cdc37l1, Cdc42ep1, Cdkl2, Cdr1, Celf3, Celsr3, Cep250, Cep43, Cfap69, Cflar, Cgn,
Chpf2, Ciz1, Clasrp, Clk1, Clp1, Col11a1, Crebzf, Crocc, Csf2ra, Csnk2a1-ps3, Csrnp1, Cuedc1, Cxadr, Cyb561, Czib, Ddx54, Dennd2b, Deptor, Dhcr24, Dlk2, Dmpk, Dnah11, Dock6, Dok3, Dot1l,
Dusp1, Dync1li2, Eeig2, Eif4e3, Entpd4, Entpd4b, Epha10, Exd2, Fam81a, Fam98c, Flnb, Fos, Fsaf1, Fxyd5, Fzd7, Gadd45b, Galnt2, Gapdhrt, Gbp7, Gm14296, Gm14387, Gm15542, Gm16867, GM20499, Gm20683,
Gm26992, Gm9821, Gm9923, Golm2, Gtpbp2, H2bc6, Hapln2, Hba-a1, Hbb-bs, Hbb-bt, Hmgn5, Hs6st2, Hsd17b12, Hsd3b7, Htr2c, Idi1, Iffo2, Ift88, Il18bp, Il33, Inhbb, Ints6l, Intu, Iqce, Itprid2,
Kcnj14, Kcnn1, Klhdc7a, Krabd3, Lars2, Leng8, Lipa, Lmbrd2, Lsm7, Lyrm9, Map4k2, Mbd6, Mcur1, Mest, Metap1d, Mettl25b, Mettl28, Mfn1, Mmab, Mmut, Mrps27, mt-Atp8, mt-Nd6, Mycbp, Mylip,
Nefm, Nhsl3, Niban2, Nktr, Nnt, Arc, Nop10, Npas4, Nrbp2, Nufip2, Odf2, Ogt, Otud4, Pcdha2, Pcdhgb2, Pdap1, Pdgfb, Phtf1, Pitpnm1, Plch2, Polb, Pou3f2, Ppig, Prkab2, Prrg4,
Prxl2a, Pwwp3a, Pwwp4b, Rab3c, Ralgds, Ranbp10, Rasa2, Rbm25, Rbm26, Rbm28, Rexo4, Rgl2, Rhbdl3, Rnaset2b, Robo3, Rps6kb2, Rreb1, Rsph4a, Runx1t1, Ryr1, Ryr3, Safb2, Scube1, Setd2, Sfxn3,
Sipa1, Slc10a7, Slc16a14, Slc2a6, Slc39a13, Slc6a7, Snhg11, Snrnp70, Snx33, Sparc, Spring1, Sqle, Sstr3, St18, Stard4, Stk40, Stom, Stxbp2, Tet2, Tia1, Tial1, Tle2, Tle3, Tmed2b, Tmem181b-ps,
Tmt1a, Tob2, Tpcn2, Trim56, Trps1, Tspoap1, Ttc14, Ttc7, Tuba8, Tulp3, Tyro3, Ubp1, Uimc1, Usp40, Wsb1, Wwc1, Zbtb35, Zbtb8b, Zfp335, Zfp36l1, Zfp462, Zfp512b, Zfr2, Zfyve27, Zgpat

Down-regulated or lower (250):
Aard, Ablim3, Acer2, Acvr1c, Akap7, Akr1b1, Alox12b, Amer3, Anapc1, Ankrd63, Aqp4, Arhgap20, Arhgef10l, Arpc1a, Astn2, Asxl3, Atn1, Axl, Bambi, Bcl6, Bhlhe40, Bok, Bsn, Btg3, Bub3,
C1ql2, C1ql3, C2cd2l, Camkk1, Cd44, Cdc42se2, Cdipt, Chn1, Chrm3, Chst2, Cirbp, Cntnap5a, Comt, Cpox, Cpped1, Crabp1, Crlf1, Crtc1, Dact2, Dbpht2, Dcakd, Dipk2a, Dnah1, Dnmt1, Doc2b,
Dock10, Dock3, Dsel, Dtwd1, Eepd1, Ehd1, Ehd3, Elp6, Emid1, Hlf, Ephb1, Eps8l1, Esd, Ets2, Fat4, Fbln2, Fem1a, Fkbp5, Fndc10, Foxd1, Foxo1, Fut8, Fxyd2, Gabrd, Galnt17,
Gemin4, Gfra1, Gins4, GM10040, Gm18180, GM26602, Gm4202, Gm6136, Gm7488, Gm9531, Gm9761, Gm9794, Gmps, Gng7, Gpc4, Grhpr, Grm2, Grm3, Gsg1l, Gsto1, Gucy1b1, H1f10, H2az1, Htr4, Ica1l,
Igfbp4, Igfbp5, Il6st, Incenp, Ipcef1, Islr2, Itga11, Itpka, Jun, Kbtbd11, Kcng1, Kcnip4, Kctd4, Kdm4b, Khdrbs1, Kif26b, Kirrel3, Lama4, Lamp5, Lhfpl1, Limd2, Lrp4, Lrrn1, Lrrtm4, Lypd1,
Lzts3, Maml2, Man1c1, Mapk1, Marcks, Marcksl1, Mgll, Myh11, Myoc, Nanos1, Napa, Ncald, Ncam2, Ndnf, Ndst4, Net1, Ngef, Noct, Nptx1, Npy1r, Npy5r, Nrip1, Nrp1, Nrp2, Nsmce4a,
Olfml3, Omg, P2ry12, Pabpc1, Pacs1, Parvb, Parvg, Pcdh17, Pcdh20, Pcdh8, Pcdha6, Pcdha7, Pcdhb17, Pcdhb18, Pcdhgb1, Pcdhgb6, Pde7b, Peli2, Pik3r3, Pkia, Pkig, Plk5, Pnma8b, Ppp1r3e, Prickle1,
Psmb1, Pter, Ptprb, Ptpro, Rack1, Ranbp3l, Rasl10a, Rbbp7, Rbm3, Rbm42, Rgs7, Rnf144a, Rnf2, RP23-325D10.3, Rpl14-ps1, Rpl18, Rpl26, Rpl27-ps3, Rpl38, Rprm, Rps10, Rps16-ps2, Rps25-ps1, Rps27, Rps4x,
Rps5, Rps7, Rps7-ps3, Rptor, Rras2, Sec14l1, Sema5a, Sema5b, Sesn1, Sez6l, Slc13a3, Slc17a6, Slc2a9, Slc35b2, Slc38a6, Slc7a5, Slitrk6, Smad3, Smoc2, Snrpc, Snx17, Sox11, St3gal1, St8sia4, Stc2,
Stxbp6, Synpr, Tagln, Tdg, Them6, Thsd4, Thsd7a, Tmem160, Tnr, Tpp2, Trappc12, Trp53i11, Trpc6, Tsen34, Tspan18, Ubald1, Vstm2a, Vtn, Wdr82, Wscd1, Zfp148, Zfp808, Zfpm2, Zmat4, Zmiz1

Study: GSE53794
